Organism: Homo sapiens
Source: Harmonizome dataset Carcinogenome Chemical Perturbation Carcinogenicity Signatures
Set type: small molecule perturbation
Association: gene-small molecule perturbation associations by differential expression of gene following small molecule perturbation
Measurement: gene expression by L1000 assay

Increased expression (16):
MYLK, ANO1, CBR3, NUDT9, KLHL21, ABCC5, CSK, GPER1, LYN, NR1H2, HERC6, IDE, TXNL4B, CCL2, CHN1, CREG1

Decreased expression (18):
LDHD, PCCB, LAP3, IARS2, RFC2, FGFR4, HMGCS1, DHRS7, TM9SF2, CNDP2, PEG10, ERBB2, GOLT1B, ITGAE, CCNB2, TLE1, EIF5, VAT1

Gene list: CRCGN012_HEPG2_24H:D18
phenol 1.21 um perturbation at 24 h in HEPG2 (Carcinogenome)
